Organism: Homo sapiens
Source: Enrichr library LINCS L1000 Chem Pert
Set type: genes differentially expressed after treatment with a drug or compound
Resource: https://clue.io/

Up-regulated or higher (41):
- COL8A2 (collagen type VIII alpha 2 chain)
- FRS3 (fibroblast growth factor receptor substrate 3)
- CPA4 (carboxypeptidase A4)
- ATP2B1 (ATPase plasma membrane Ca2+ transporting 1)
- NR0B1 (nuclear receptor subfamily 0 group B member 1)
- P2RY2 (purinergic receptor P2Y2)
- CROCCP3 (CROCC pseudogene 3)
- CHMP6 (charged multivesicular body protein 6)
- INAVA (innate immunity activator)
- GRID2 (glutamate ionotropic receptor delta type subunit 2)
- LHFPL6 (LHFPL tetraspan subfamily member 6)
- PPARG (peroxisome proliferator activated receptor gamma)
- GPATCH1 (G-patch domain containing 1)
- CAT (catalase)
- AURKA (aurora kinase A)
- CORIN (corin, serine peptidase)
- DYNC2LI1 (dynein cytoplasmic 2 light intermediate chain 1)
- RBM15B (RNA binding motif protein 15B)
- RBCK1 (RANBP2-type and C3HC4-type zinc finger containing 1)
- GAPDH (glyceraldehyde-3-phosphate dehydrogenase)
- C2CD5 (C2 calcium dependent domain containing 5)
- PPP1CA (protein phosphatase 1 catalytic subunit alpha)
- FBXO9 (F-box protein 9)
- KIAA0485
- ATXN10 (ataxin 10)
- PSMG1 (proteasome assembly chaperone 1)
- CSF2RA (colony stimulating factor 2 receptor subunit alpha)
- ACKR1 (atypical chemokine receptor 1 (Duffy blood group))
- NUP42 (nucleoporin 42)
- HLA-DRA (major histocompatibility complex, class II, DR alpha)
- IGLV2-23 (immunoglobulin lambda variable 2-23)
- ASAH1 (N-acylsphingosine amidohydrolase 1)
- DLEC1 (DLEC1 cilia and flagella associated protein)
- ZNF148 (zinc finger protein 148)
- DCAF8 (DDB1 and CUL4 associated factor 8)
- CYP2W1 (cytochrome P450 family 2 subfamily W member 1)
- NR0B2 (nuclear receptor subfamily 0 group B member 2)
- RRP8 (ribosomal RNA processing 8)
- OLFML2B (olfactomedin like 2B)
- ATP2B2 (ATPase plasma membrane Ca2+ transporting 2)
- MRPL19 (mitochondrial ribosomal protein L19)

Down-regulated or lower (51):
ACTL8, HESX1, ZNF586, DCAKD, MOG, LYRM1, APIP, CLEC4A, FRAT1, RETREG2, CST8, ARMC8, TRAM2, HSPH1, FRAT2, CD8B, ZNF451, P2RY13, CTTN, ACSBG1, ACTL7B, BLNK, ACTB, CSNK1G1, GNAS,
GNAI2, BABAM2, FBXW4P1, ATP5MG, ELK1, ANXA2P1, CD84, PKP3, PPIG, ATP2A3, ATP2C1, BLOC1S1, DUSP7, MTERF3, BECN1, AGK, OXCT1, AURKA, BTN3A1, GABRG2, EPB41L2, KPNB1, AEN, ANKRD27, C2CD2,
ACTG1

Gene set: CPC014 VCAP 6H-BRD-K04923131-10.0
